Organism: Homo sapiens
Source: Enrichr library LINCS L1000 Chem Pert
Set type: genes differentially expressed after treatment with a drug or compound
Resource: https://clue.io/

Up-regulated or higher (59):
ADRA2A, AIMP2, AP3S2, APOBR, APOE, ARID5B, ATP2B1, B9D2, BAIAP2, BATF, BOP1, BTG3, BTN3A2, CCDC106, CCDC121, CCR9, CEP83, CERS4, CHMP1B, CLDN7, CLN8, CMKLR1, CNPY2, CPN2, CSH1,
CTBP2, DDIT4, DKK3, DSG2, ELAVL1, EPHA3, ERLIN1, ESR1, FDFT1, FOXC2, FSTL3, FZD1, GBX2, GCAT, H3C11, HEMK1, HLF, HSD17B11, HTR5A, INTS3, KIF2C, LIMCH1, NFATC3, NUP62, POP4,
RAC2, RAP1GAP, REX1BD, RFC5, RUVBL1, SH3BP5, ST8SIA3, SYK, TSPAN3

Down-regulated or lower (37):
DKC1, DPF2, LINC00115, ZNF862, ZNF821, FASTKD5, PPP6R1, PWP1, MPP3, HMBS, RAP2A, CFAP68, AFF1, PLCB3, GP6, MAGI1, QTGAL, L1CAM, REEP4, PMVK, CPNE3, TIAM1, TSKU, KDM6A, INPP5B,
CACTIN, PIP4K2A, TLR5, NR0B2, GFPT1, CMPK1, FGA, CBFA2T2, CYP1A2, SYNRG, JMJD7, CYP2E1

Gene set: CPC019 HT29 6H-BRD-K91145395-10.0
